EBF2
Homo sapiens, Harmonizome dataset CM4AI KOLF21J CRISPRi Gene Perturbation Atlas

early B-cell factor 2. The protein encoded by this gene belongs to the COE (Collier/Olf/EBF) family of non-basic, helix-loop-helix transcription factors that have a well conserved DNA binding domain. The COE family proteins play an important role in variety of developmental processes. Studies in mouse suggest that this gene may be involved in the differentiation of osteoblasts. [provided by RefSeq, Oct 2011] (NCBI Entrez Gene Database, 64641)

Set type: gene perturbation
Association: gene-gene perturbation associations by differential expression of gene A following perturbation of gene B
Measurement: gene expression by RNA-seq

Increased expression (253):
GPR150, FOXD1, PCDHB13, KLHL41, GPR37L1, FRMPD2, LCN10, SUN3, PTGFR, IDO2, MSX1, FGF9, DMBX1, LRG1, EPN3, KCNK15, ABLIM3, PCDHGA11, PRSS21, TTC22, MS4A4E, LDHC, GHRH, NRGN, ELFN2,
STOML3, MRLN, CYP2E1, XAF1, CYP4A11, HTR6, TCHH, UPB1, PDYN, KNG1, TM4SF1, PCDHB8, ZNF467, KCNJ1, PAX5, GFAP, HBZ, MUC20, MMP20, ASPA, BHMT2, ATOH7, RPEL1, TMEM132C, SETSIP,
C1GALT1C1L, LRRC10B, MEI1, RSPO1, SCNN1G, TLX2, SLC28A2, MYOM3, REN, PTGER4, NR4A3, OR9H1, HBG2, APOBEC3A, WDR64, FOXC2, CFC1, OR51M1, KHDC1L, GATA2, OR7D2, CNTN6, MCHR1, C3AR1, SPMIP10,
CIMIP7, PNMA6F, LOC124906010, LOC124903372, DNAAF6, GARIN6, H3-5, ARX, DDC, MOV10L1, ASZ1, GPR85, IL4, TMCO2, LIX1, MAL, DAO, PCDHA3, TBX20, SIX6, FOLR1, CD5, NDUFC2, C1QL2, LRRC73,
TIMD4, PGA3, ALG10B, CDKN2C, TCF23, MYOC, FAM186A, KCNT1, C1QTNF9, PLEK, NUTM2A, CRYBB2, CDHR5, F2RL2, SPINK9, ARG1, CLEC4D, MAB21L3, PCDHGA7, IFITM5, VWA3B, SPANXN4, SYNE3, NUTM2D, C9orf57,
ENTPD8, HCAR1, PHOSPHO1, PRF1, ENDOU, ITGBL1, MR1, OR56A3, LYL1, VWA7, PCDHA13, TSPAN16, ERVV-1, RASA4, CPN2, MGP, PAXIP1, ETV3L, EOMES, MB, BTG4, CTSW, GPR62, UTS2R, HLA-DQA1,
C8G, PRR35, ARL13A, C7orf33, CDH17, VWF, NR5A1, IP6K3, TRAPPC6B, PADI1, FUT3, TBX15, ANGPTL5, LAMP3, ANGPTL6, ST18, IFITM10, TAS2R42, PRSS22, PPY, MMP10, ART1, PF4V1, SMCO1, SLX1B,
NPR3, DAND5, SPNS3, OXER1, TCN1, SMG1, HEPACAM, TSN, RNH1, LIMK2, ZIC5, ANKRD42, SCN11A, LINS1, CHEK2, USP3, C9orf153, UBE4B, H1-2, PACSIN1, KCNIP4, TROAP, ZNF83, TMA16, NTRK1,
LHX1, NDST4, GNRHR, OVOL1, EMCN, FGF23, PGM5, SGPP2, WIPF2, ACVR1, TRIM22, POU6F2, MMP16, HSPA8, UNKL, POLD4, USF3, ZNF354B, HDDC2, GOLGA7, SNORC, BCORL1, DNAH11, GNPTG, ATP11A,
FBXO16, LMO3, PRKN, APBA2, SPRY4, BBS2, TNFRSF10B, DENND5B, WSB2, TTC9, MARCHF5, RBM38, H2BC12, RAF1, DDX5, ZNF428, PARPBP, COG5, MAD2L1BP, ARPC4, MTARC2, C9orf85, FAM149B1, KLHL22, CHMP6,
SH2D3A, MRTFA, TUSC3

Decreased expression (113):
- TIGD4 (tigger transposable element derived 4)
- TMEM126B (transmembrane protein 126B)
- FSD2 (fibronectin type III and SPRY domain containing 2)
- GAD1 (glutamate decarboxylase 1)
- KLF5 (KLF transcription factor 5)
- HIP1R (huntingtin interacting protein 1 related)
- MMADHC (metabolism of cobalamin associated D)
- ZNF33B (zinc finger protein 33B)
- OR6A2 (olfactory receptor family 6 subfamily A member 2)
- PRAF2 (PRA1 domain family member 2)
- TENT4B (terminal nucleotidyltransferase 4B)
- NEK10 (NIMA related kinase 10)
- C6orf62 (chromosome 6 open reading frame 62)
- FIS1 (fission, mitochondrial 1)
- SEMA4C (semaphorin 4C)
- CATSPERB (catsper channel auxiliary subunit beta)
- METTL4 (methyltransferase 4, N6-adenosine)
- CACNA2D4 (calcium voltage-gated channel auxiliary subunit alpha2delta 4)
- SLC23A1 (solute carrier family 23 member 1)
- TMEM45B (transmembrane protein 45B)
- PCDHGB4 (protocadherin gamma subfamily B, 4)
- TPPP (tubulin polymerization promoting protein)
- PNMA8B (PNMA family member 8B)
- OSTN (osteocrin)
- ULBP3 (UL16 binding protein 3)
- CATSPER3 (cation channel sperm associated 3)
- SLC46A3 (solute carrier family 46 member 3)
- FAM229A (family with sequence similarity 229 member A)
- MPL (MPL proto-oncogene, thrombopoietin receptor)
- PLAAT4 (phospholipase A and acyltransferase 4)
- GSTT2B (glutathione S-transferase theta 2B)
- CYP2C18 (cytochrome P450 family 2 subfamily C member 18)
- TEX29 (testis expressed 29)
- CASQ1 (calsequestrin 1)
- SPHKAP (SPHK1 interactor, AKAP domain containing)
- PDCD1LG2 (programmed cell death 1 ligand 2)
- HLA-G (major histocompatibility complex, class I, G)
- UPK1A (uroplakin 1A)
- UBXN10 (UBX domain protein 10)
- LOC102723564 (E3 ubiquitin-protein ligase HERC2-like)
- ITIH4 (inter-alpha-trypsin inhibitor heavy chain 4)
- CHCHD5 (coiled-coil-helix-coiled-coil-helix domain containing 5)
- IMMT (inner membrane mitochondrial protein)
- NICN1 (nicolin 1, tubulin polyglutamylase complex subunit)
- HERPUD1 (homocysteine inducible ER protein with ubiquitin like domain 1)
- XRCC3 (X-ray repair cross complementing 3)
- JTB (jumping translocation breakpoint)
- UBE2Q1 (ubiquitin conjugating enzyme E2 Q1)
- KHDRBS3 (KH RNA binding domain containing, signal transduction associated 3)
- CTDP1 (CTD phosphatase 1)
- WFDC2 (WAP four-disulfide core domain 2)
- USP32 (ubiquitin specific peptidase 32)
- ENDOV (endonuclease V)
- STPG1 (sperm tail PG-rich repeat containing 1)
- ADSL (adenylosuccinate lyase)
- DSP (desmoplakin)
- AMPD2 (adenosine monophosphate deaminase 2)
- RMDN3 (regulator of microtubule dynamics 3)
- PAFAH1B3 (platelet activating factor acetylhydrolase 1b catalytic subunit 3)
- CCDC25 (coiled-coil domain containing 25)
- CDNF (cerebral dopamine neurotrophic factor)
- NDNF (neuron derived neurotrophic factor)
- MAP3K14 (mitogen-activated protein kinase kinase kinase 14)
- BCL2L11 (BCL2 like 11)
- NELFB (negative elongation factor complex member B)
- CD248 (CD248 molecule)
- RNF207 (ring finger protein 207)
- ZFAND3 (zinc finger AN1-type containing 3)
- CRABP2 (cellular retinoic acid binding protein 2)
- PIGG (phosphatidylinositol glycan anchor biosynthesis class G (EMM blood group))
- PADI2 (peptidyl arginine deiminase 2)
- BCL2L10 (BCL2 like 10)
- BEND5 (BEN domain containing 5)
- MYO1H (myosin IH)
- PCID2 (PCI domain containing 2)
- SLC35A5 (solute carrier family 35 member A5)
- SV2A (synaptic vesicle glycoprotein 2A)
- OVCH2 (ovochymase 2)
- KCNA3 (potassium voltage-gated channel subfamily A member 3)
- KLHDC9 (kelch domain containing 9)
- GPR160 (G protein-coupled receptor 160)
- CBFA2T2 (CBFA2/RUNX1 partner transcriptional co-repressor 2)
- KATNAL2 (katanin catalytic subunit A1 like 2)
- DARS2 (aspartyl-tRNA synthetase 2, mitochondrial)
- LCK (LCK proto-oncogene, Src family tyrosine kinase)
- FPGT (fucose-1-phosphate guanylyltransferase)
- DCP1A (decapping mRNA 1A)
- CD7 (CD7 molecule)
- SPOCD1 (SPOC domain containing 1)
- TSC22D2 (TSC22 domain family member 2)
- PPP4R4 (protein phosphatase 4 regulatory subunit 4)
- ITFG2 (integrin alpha FG-GAP repeat containing 2)
- EML2 (EMAP like 2)
- CEP85 (centrosomal protein 85)
- DSCC1 (DNA replication and sister chromatid cohesion 1)
- ATP2B1 (ATPase plasma membrane Ca2+ transporting 1)
- TPM1 (tropomyosin 1)
- NCS1 (neuronal calcium sensor 1)
- ABCF1 (ATP binding cassette subfamily F member 1)
- TFAM (transcription factor A, mitochondrial)
- B4GALNT3 (beta-1,4-N-acetyl-galactosaminyltransferase 3)
- CCDC28A (coiled-coil domain containing 28A)
- RACK1 (receptor for activated C kinase 1)
- FGFRL1 (fibroblast growth factor receptor like 1)
- CCDC112 (coiled-coil domain containing 112)
- PSME2 (proteasome activator subunit 2)
- PDHB (pyruvate dehydrogenase E1 subunit beta)
- SFSWAP (splicing factor SWAP)
- CCDC117 (coiled-coil domain containing 117)
- AAMP (angio associated migratory cell protein)
- PSAT1 (phosphoserine aminotransferase 1)
- DDIAS (DNA damage induced apoptosis suppressor)
- C1R (complement C1r)
